Set: BRD-K92571446_WZ-3105_MCF10A_24_h_0.12_um
Species: Homo sapiens
Database: Harmonizome dataset LINCS L1000 CMAP Signatures of Differentially Expressed Genes for Small Molecules
Set type: small molecule perturbation
Association: gene-small molecule associations by differential expression of gene following small molecule perturbation
Measurement: gene expression by L1000 assay

Increased expression (116):
1060P11.3, ACAA1, ADGRG1, ADGRG6, ALOX15B, ALOX5AP, AQP1, AQP3, ATF3, ATP6V0E2, AUTS2, AZGP1, BAG3, BCAT1, BLNK, C1orf115, C1orf116, CD59, CD9, CDH1, CHI3L1, COBL, CRYBG1, CTTN, CX3CL1,
CYB5R2, DEFB1, DHRS2, DMXL1, DSP, EDN1, FBP1, FCGBP, FEZ1, FLNB, FN1, FOLR1, GDF15, GMPR, GSN, H1-2, H2AC6, H2BC12, H2BC12L, H2BC5, H2BC6, H2BC7, H2BC8, H2BC9, HBB,
IFI16, IFI27, IFI6, IFITM1, IFITM2, IGF1R, IL1A, IL1B, IRF6, IRF7, KLF6, KRT1, KRT14, KRT16, KRT17, KRT23, KRT5, KRT6A, LAMP3, LAT2, MGLL, MMP7, MTCL1, MUC1, MYO6,
NEDD9, NRIP3, PI3, PRNP, PROM1, PTGER4, PTN, QPRT, REEP5, S100A7, SCGB1D2, SCGB2A2, SCPEP1, SELPLG, SFN, SHTN1, SLC2A3, SMS, SOCS1, SORL1, SPDEF, SPINK5, SPRR1A, SPRR1B, SPTBN1,
SRGN, STC2, STK38L, STOM, SYNE3, TACSTD2, TFAP2C, TGFBR3, TM4SF1, TMEM45A, TNFSF10, TPM4, TUFT1, VTCN1, VWA5A, WFDC1

Decreased expression (86):
ADAMTS5 AKR1C1 AKR1C2 AKR7A2 APEX1 ATRAID BEX3 BLMH BRCA1 CCNB1 CCND2 CDK4 CHMP4A COA3 COPS6 COPS7A CPS1 CXCL12 CYBRD1 DHFR EIF5 EMG1 ESD FIS1 GALE
GAS1 GEMIN6 GINS1 GINS2 GOLGA8A GOLGA8B GRIA2 GSTA4 GULP1 H1-0 HLA-DQA1 HOXA5 ID1 IFRD2 IGFBP2 IMPDH2 IRS2 ITGB1BP1 LAPTM4B LSM5 MCM7 MELK MRPL12 MRPL3 MRPS16
MSLN MTHFD1 NDRG2 PCLAF PFKM PIGP PLN PLSCR3 POLE2 POP5 PRIM1 PSMB9 PSMC3IP PSPH PTP4A1 RFC5 RGS5 RNASEH2A RPA3 RPRD1A RRM2 RXYLT1 SFRP1 SFRP4 SOX11
SRI SRSF1 SRSF7 TFPI2 THTPA TIMM9 TMEM258 TNNT1 TPI1 TRMT5 ZWINT
